Organism: Homo sapiens
Source: Enrichr library RummaGEO DrugPerturbations 2025
Set type: genes differentially expressed after treatment with a drug or compound
Resource: https://rummageo.com/

Up-regulated or higher (1286):
A1BG, A1CF, AAGAB, AASDHPPT, ABCB1, ABCF2, ABHD15, ABHD4, ABLIM1, ACHE, ACKR4, ACTR8, ADAP2, ADCY1, ADH5, AEN, AFMID, AGAP4, AGBL3, AGBL5, AJUBA, AK3, AKAP11, AKAP12, AKIP1,
AKIRIN1, ALAS1, ALDH1A3, ALDH1B1, ALDH1L2, ALDH3A1, ALKBH4, ALKBH5, ALS2CL, AMACR, AMIGO1, AMZ2, ANK1, ANKRA2, ANKRD1, ANXA1, ANXA13, ANXA4, AP1M1, AP1S1, AP2A1, APAF1, APEH, APEX2, APH1B,
APLP1, APOBEC3B, APOBEC3C, APOL6, APTX, AQP11, AQP7, ARF5, ARHGEF37, ARHGEF40, ARHGEF7, ARID5A, ARIH1, ARL14EP, ARL4D, ARMC10, ARMCX6, ARPC2, ARPP19, ARRDC4, ASB7, ASDURF, ASIC1, ASPHD1, ATF3,
ATF5, ATL1, ATMIN, ATOSA, ATOX1, ATP5F1E, ATP5MF, ATP6AP2, ATP6V1B2, ATP6V1D, ATP6V1F, ATPAF2, AUP1, AURKAIP1, B2M, B4GALT3, BAAT, BAG5, BANF1, BAX, BBC3, BBS7, BCAM, BCAS2, BCKDK,
BCL11B, BDH2, BDKRB2, BEX2, BEX3, BIN1, BLOC1S1, BLOC1S2, BLOC1S5, BMP2, BNIP3, BNIP3L, BOLA2-SMG1P6, BOLA3, BORCS7, BRMS1L, BRWD1, BTBD10, BTG2, BTG3, BTN3A3, BUD31, C10orf90, C12orf57, C12orf75,
C14orf119, C19orf12, C1D, C1orf116, CALD1, CALM3, CAMK1D, CAMK2N1, CAMLG, CAMTA2, CANT1, CAPN10, CAPZA2, CARD6, CARNMT1, CASP6, CASP7, CAV1, CAV2, CAVIN1, CAVIN2, CBLL1, CBR1, CCDC107, CCDC117,
CCDC137, CCDC174, CCDC181, CCDC184, CCDC34, CCDC43, CCDC71L, CCDC90B, CCDC92, CCDC97, CCNG1, CCNG2, CCNJ, CCNK, CCPG1, CD1D, CD2BP2, CD40, CD63, CDC34, CDC42BPG, CDC50B, CDIP1, CDK16, CDK5,
CDK5R1, CDPF1, CDV3, CDX2, CEACAM1, CEBPG, CEBPZ, CEP76, CES2, CFAP90, CFH, CFHR1, CFHR3, CGN, CGREF1, CHCHD7, CHGB, CHIC1, CHMP2A, CHMP4B, CHMP4C, CHRNA3, CHST2, CHST3, CIAO2A,
CIB1, CIC, CIMAP3, CISD3, CLN8, CLPTM1, CLPX, CLTA, CLTB, CLU, CMBL, CMTM7, CNNM4, CNOT7, CNTD1, CNTNAP2, COCH, COIL, COL6A1, COLEC12, COMMD2, COMMD6, COPS6, COQ10B, COQ2,
COQ8A, COX5B, COX6B1, COXFA4, COXFA4L2, CPNE3, CRISPLD1, CROT, CRTAC1, CRTC3, CRYBG2, CSK, CSNK1G3, CSRNP2, CSTB, CTDNEP1, CTNS, CTR9, CTSH, CTSV, CTU1, CXCL5, CXXC5, CYFIP2, CYP2S1,
CYP4F11, CYREN, CYTH2, DAB2, DBI, DBNDD1, DCP1B, DCTD, DCTN1, DDB2, DDIAS, DDRGK1, DDX27, DDX41, DENND2D, DEPDC7, DFFA, DGAT1, DGCR6L, DHRS4, DHRS7, DKK1, DLEC1, DMAC2, DMD,
DMWD, DNAI3, DNAJA1, DNAJB1, DNAJC17, DNAJC2, DNAJC21, DNAJC22, DPF1, DPH1, DPYSL4, DRAM1, DSC3, DSPP, DTX3L, DTX4, DUS1L, DUSP14, DUSP3, DUSP6, DUSP8, DVL3, DYNLL2, DYNLT4, DYRK1B,
DYRK3, E2F7, EBF1, ECH1, EDA2R, EDN3, EEF2, EFCAB10, EFNB1, EGFL7, EHD1, EHD2, EHD3, EHF, EID2B, EID3, EIF1B, EIF2AK2, EIF2B4, EIF3K, EIF4E2, ELF3, ELL2, ELOB, EMC7,
EMILIN3, EMP1, EMX1, EN2, ENGASE, ENPP4, EPB41L1, EPDR1, EPN1, EPN3, EPS8L1, EPS8L2, EPS8L3, ERAP2, ERBB2, ERCC2, ERVK3-1, ESPN, ESYT2, ETF1, EVPL, EXOSC5, F11R, FAAP24, FABP5,
FAH, FAHD2A, FAM111A, FAM162A, FAM217B, FAM222B, FAM228B, FAM43B, FAM50A, FAM53C, FAN1, FASN, FAU, FBXL3, FBXL8, FBXO2, FBXO22, FBXO41, FBXW7, FCHO2, FCHSD1, FDX1, FDX2, FDXR, FEN1,
FERMT1, FGA, FGB, FGFBP3, FGG, FILIP1, FKBP11, FKBP1A, FLVCR2, FLYWCH1, FMC1-LUC7L2, FNDC4, FOXD1, FRMD8, FSBP, FSCN3, FSTL3, FTL, FUCA1, FXYD2, FXYD3, FZD9, GABARAP, GABARAPL1, GADD45A,
GADD45GIP1, GALNT11, GAMT, GATA2, GBP1, GBP2, GCC1, GDF15, GDI1, GEMIN7, GFER, GGH, GID4, GID8, GJB1, GLIPR1, GLIPR2, GLTP, GLYCTK, GM2A, GMIP, GNAI2, GNAS, GNG11, GNPDA1,
GOLT1B, GPATCH11, GPATCH2L, GPATCH4, GPD1, GPN1, GPN3, GPNMB, GPR82, GPRC5A, GPRIN1, GPS2, GPX1, GPX3, GRPEL1, GRWD1, GSK3A, GSKIP, GSPT2, GSTP1, GTF2A2, GTF2B, GVQW3, H4C15, HACD4,
HBEGF, HCCS, HEPH, HES2, HEXIM1, HEY2, HEYL, HILPDA, HINT1, HLA-B, HLA-E, HMGCS1, HMGN3, HMGXB3, HMOX2, HMSD, HNRNPUL2, HOXA7, HOXB13, HOXB7, HOXC10, HOXC13, HOXC4, HOXC6, HOXC8,
HOXC9, HR, HS1BP3, HSBP1, HSPA1B, HSPA2, HSPA4, HSPA4L, HSPB1, HSPH1, HUS1, ICOSLG, IDH2, IDH3A, IFI16, IFIT1, IFNAR1, IKBIP, IL18, IMPDH1, IMPDH2, INKA2, INPP1, INPPL1, INSL4,
INTS10, IP6K2, IREB2, IRF1, IRGQ, ISCU, ITGA7, ITM2B, IVD, KAT2A, KCNJ11, KCNJ8, KCNK3, KCTD9, KDELR1, KDM3A, KDM5C, KDM6B, KHK, KIAA1191, KIAA1586, KIAA2013, KIF1C, KIF3A, KLF5,
KLF9, KLHDC2, KLHDC7A, KMT2B, KMT5B, KRI1, KRT18, KRT222, LACC1, LARP6, LATS2, LCE1E, LDHD, LENG1, LEO1, LGALS3, LGALSL, LHX8, LIN9, LLGL1, LLPH, LMO7, LPAR6, LPCAT4, LRFN1,
LRFN3, LRIF1, LRP10, LRP3, LRRC4C, LRRC69, LSG1, LSM2, LSR, LZTS2, LZTS3, MAFF, MAGEA3, MAGEA6, MAGEH1, MAMDC4, MANBA, MAP7D2, MAPK1IP1L, MAPK6, MAPK8IP1, MARCHF9, MARCKSL1, MAT2B, MBD4,
MDFIC, MDH1, MDM2, MED29, MEF2A, MEIS3, MEPCE, METRNL, MFAP1, MGAM, MGME1, MICALL1, MIEN1, MIMS2, MKNK2, MKS1, MLEC, MLF1, MMP7, MNMIP1, MOCS1, MOCS2, MOGAT1, MPHOSPH10, MPHOSPH6,
MPHOSPH8, MPV17L2, MRFAP1L1, MRM2, MRM3, MRPL10, MRPL13, MRPL19, MRPL21, MRPL30, MRPL32, MRPL33, MRPL35, MRPL41, MRPL44, MRPL46, MRPL49, MRPL57, MRPS11, MRPS18A, MRPS33, MRPS34, MSL1, MTG2, MTNAP1,
MTPN, MTURN, MXD1, MXD4, MYD88, MYL12B, MYL6, MYL9, MYO1A, MYO6, MYORG, MZT1, NADK, NADSYN1, NAGA, NAGK, NCAPG, NCBP3, NCOA4, NDFIP2, NDRG4, NDUFA11, NDUFA3, NDUFA5, NDUFAB1,
NDUFAF7, NDUFB11, NDUFB8, NDUFS5, NEB, NECTIN4, NEFL, NEFM, NEU3, NEXN, NGRN, NHERF1, NKX1-2, NLRP2B, NME1, NNT, NOP10, NOP53, NOP9, NOPCHAP1, NOSIP, NPEPL1, NPIPB12, NPY1R, NPY5R,
NR1H2, NR1H4, NR4A1, NR4A2, NRBF2, NRG2, NSUN7, NTPCR, NTS, NUB1, NUDT11, NUDT12, NUDT22, NUDT4, NXF1, OAF, OAS1, OAZ2, OGFOD1, OGFR, OPTN, OR51E1, ORAI2, ORMDL2, OSER1,
OSR1, OSR2, OTX1, OXTR, PA2G4, PAF1, PANK1, PANK3, PAQR3, PBDC1, PCBD1, PCDHGA10, PCNA, PCYOX1, PDAP1, PDCD4, PDCD5, PDE4C, PDE6C, PDHX, PDK4, PDLIM7, PDRG1, PDXK, PDZD11,
PDZD7, PEBP1, PERP, PET100, PEX16, PEX5, PGF, PHLDA3, PHLDB3, PHYH, PIGF, PIKFYVE, PIN4, PIP4K2C, PLAAT3, PLAGL2, PLCD3, PLCL2, PLCXD2, PLD4, PLEKHA1, PLEKHA8, PLEKHH1, PLEKHO1, PLIN2,
PLIN4, PLK2, PLK3, PLP2, PLTP, PLXNB1, PMAIP1, PML, PNMA2, PNMA8A, PNPLA2, PNPLA8, PNPO, PNRC1, PNRC2, POC1B-GALNT4, POGLUT1, POLDIP2, POLE4, POLG2, POLH, POLR1G, POLR2A, POLR2D, POLR2J,
POLR2L, POLR2M, POM121, POM121C, POMZP3, POTEI, POU4F1, PPCDC, PPCS, PPIC, PPM1A, PPM1D, PPM1G, PPP1R13B, PPP1R15A, PPP1R2B, PPP1R3G, PPP2CB, PPP2R2D, PPP5C, PPY, PRELID1, PREPL, PRICKLE1, PRICKLE3,
PRKAB2, PRKAR2B, PRKRIP1, PRMT2, PRNP, PROCR, PROSER2, PROSER3, PRR13, PRRG1, PRTFDC1, PRXL2A, PSMA4, PSMD2, PSMD8, PSME1, PSME2, PTCD1, PTGS2, PTMS, PTRHD1, PVR, QPRT, RAB11A, RAB1A,
RAB24, RAB29, RABGGTA, RAET1G, RALA, RALB, RALGAPB, RALGDS, RAMAC, RAP2B, RASGRP4, RASL12, RASSF4, RBM26, RBM28, RBM33, RBM34, RBM42, RBP4, RDH10, REEP2, REL, RETREG3, RETSAT, REXO1,
REXO2, RFESD, RFK, RFX5, RGPD5, RGPD8, RGS2, RHNO1, RHOB, RHOBTB2, RHOF, RHOQ, RHOU, RINL, RIOK3, RIPK2, RMND5B, RMP24, RNASEH1, RNF103, RNF114, RNF128, RNF145, RNF181, RNF187,
RNF19B, RNF40, RNF6, RNF7, RNMT, RO60, ROMO1, RPL13A, RPL14, RPL15, RPL19, RPL26, RPL27A, RPL28, RPL32, RPL34, RPL36A, RPL4, RPLP1, RPP38, RPS11, RPS13, RPS16, RPS17, RPS19,
RPS2, RPS20, RPS21, RPS24, RPS25, RPS26, RPS27A, RPS27L, RPS28, RPS29, RPS5, RPS6KA1, RPS7, RRAGC, RRAGD, RRM2B, RRP1B, RRP8, RSL24D1, RTL5, RTRAF, RUSC1, RWDD2B, S100A11, S100A14,
S100A6, S100A9, SACS, SAMD9, SANBR, SAP18, SAP30L, SAPCD1, SARAF, SARM1, SARS2, SAV1, SBDS, SBK1, SBNO1, SCAF1, SCEL, SCML1, SDC1, SDC2, SDCBP, SDF4, SDHA, SEC14L2, SEC61A1,
SEC62, SECISBP2L, SELENOK, SELENOS, SEMA3B, SEPHS2, SEPTIN5, SERF1A, SERF2, SERPINA10, SERTAD1, SERTAD2, SESN1, SESN2, SESN3, SEZ6L2, SFRP4, SFTPA2, SH2D2A, SH3BGRL2, SHFL, SHISA4, SHISA5, SHLD3, SHOX2,
SHPK, SHROOM3, SIDT1, SINHCAF, SIRPA, SIX1, SIX3, SKA3, SKIC8, SLC10A3, SLC12A4, SLC12A6, SLC13A1, SLC25A15, SLC25A4, SLC2A3, SLC30A1, SLC35A2, SLC35A4, SLC35B4, SLC38A1, SLC38A3, SLC46A1, SLC48A1, SLC4A11,
SLC4A1AP, SLC51B, SLC52A1, SLC5A6, SLC60A1, SLC66A3, SLC6A8, SLITRK4, SLPI, SMIM10L1, SMIM10L2B, SMIM29, SMIM30, SMN1, SMNDC1, SNN, SNORC, SNRNP25, SNRNP27, SNRNP70, SNRPD2, SNRPG, SNX1, SNX2, SOCS4,
SPAM1, SPATA31H1, SPDYE10, SPINDOC, SPINT1, SPPL2A, SPRY1, SPRYD7, SPTSSA, SRD5A3, SRP14, SRPK3, SRRT, SSBP1, STAMBP, STAT3, STBD1, STK11, STOM, STON2, STRN4, STX12, STX6, SULT1A3, SUPT4H1,
SUPT5H, SUPT7L, SUSD2, SUSD6, SVIP, SWAP70, SYF2, SYNGR2, SYPL1, SYTL2, SYVN1, SZRD1, TACO1, TACR1, TAF10, TAF6, TAGLN, TAX1BP3, TBC1D20, TBX2, TC2N, TCAIM, TCEAL1, TCEAL6, TCEAL8,
TCEAL9, TCIM, TCP11L1, TENT5A, TERF2IP, TEX15, TF, TFAM, TFEC, TFPT, TGFA, TGFBR1, THAP10, THSD1, THUMPD1, THUMPD2, TIFA, TIGAR, TIMCC, TIMM10B, TIMM8A, TIMM8B, TIMP4, TINF2, TKFC,
TLNRD1, TM4SF1, TM4SF18, TM4SF20, TM4SF4, TM7SF2, TM7SF3, TMA7, TMC6, TMED1, TMED9, TMEM127, TMEM147, TMEM169, TMEM184C, TMEM186, TMEM256, TMEM41A, TMEM47, TMEM53, TMEM63B, TMEM64, TMEM68, TMEM70, TMEM98,
TMEM9B, TMF1, TMOD3, TMSB10, TMT1B, TMTC3, TMX4, TNFAIP1, TNFRSF10A, TNFRSF10B, TNFRSF10D, TNNI3, TOMM5, TOPORS, TP53I11, TP53I13, TP53I3, TP53INP1, TP53RK, TPM2, TRAF4, TRAF7, TRAK1, TRAM1, TRANK1,
TRAPPC2L, TRAPPC3, TRAPPC6B, TRIAP1, TRIM21, TRIM3, TRIM31, TRIM8, TRIP6, TRMT10C, TRMT6, TRUB1, TSLIG3A, TSLIG3C, TSPAN12, TSPAN18, TSPAN33, TSPAN6, TSPYL2, TUBAL3, TUFM, TUFT1, TUSC2, TXNDC17, TYSND1,
TYW3, U2AF2, UBA52, UBE2B, UBE2H, UBE2M, UBE2Q1, UBE2V1, UBFD1, UBN1, UBN2, UBXN11, UCP2, ULBP2, UMPS, UNC45A, UNC93B1, UQCC3, UQCC5, UQCR11, UQCRB, UQCRFS1, UQCRQ, USB1, USH1C,
USP11, USP28, USP44, UTP3, VASP, VCF1, VDAC3, VGLL3, VMA12, VPS26B, VPS33A, VSIG1, VSIR, VTI1B, VTN, WASHC2C, WDR43, WDR73, WHAMM, WIPI2, XAGE1A, XPC, YBX3, YIF1B, YKT6,
YPEL3, YPEL5, ZBED8L, ZBTB17, ZBTB5, ZFAND5, ZFAND6, ZFP1, ZFP36L2, ZFTRAF1, ZFYVE1, ZKSCAN1, ZKSCAN5, ZMAT3, ZMPSTE24, ZMYM2, ZMYM5, ZNF106, ZNF146, ZNF195, ZNF219, ZNF22, ZNF226, ZNF227, ZNF260,
ZNF275, ZNF280A, ZNF30, ZNF331, ZNF337, ZNF37A, ZNF385A, ZNF428, ZNF467, ZNF480, ZNF485, ZNF488, ZNF503, ZNF512, ZNF561, ZNF564, ZNF579, ZNF593OS, ZNF623, ZNF629, ZNF654, ZNF664, ZNF684, ZNF689, ZNF707,
ZNF714, ZNF746, ZNF770, ZNF774, ZNF777, ZNF780A, ZNF786, ZNF800, ZNRD2, ZSCAN12, ZSCAN25

Down-regulated or lower (1343):
AAMDC, AARD, AARS1, ABCB11, ABCC1, ABCC4, ABTB3, ACACA, ACBD6, ACER3, ACO1, ACOT7, ACP5, ACSBG1, ACTG1, ACTN4, ACTR3, ADAM22, ADAM23, ADCK1, ADGRG1, ADGRG2, ADGRG6, ADGRV1, ADSL,
AFAP1, AFAP1L2, AFF3, AFG1L, AGAP1, AGO2, AGPAT3, AGPAT4, AHCTF1, AHI1, AHRR, AIFM1, AIG1, AK1, AK5, AK9, AKAP7, AKIRIN2, AKT3, ALCAM, ALDH1L1, ALDH3B1, ALG10B, ALG11, ALMS1,
AMIGO2, ANK2, ANKH, ANKRD11, ANKRD36, ANKRD36B, ANKRD36C, ANKRD44, ANKRD6, ANKS1A, ANLN, ANO10, ANP32B, ANP32E, ANTXR2, AOPEP, AP1S3, AP3B1, AP3S1, APBA2, APBB2, APP, APPBP2, ARB2A, AREG,
ARFGEF3, ARHGAP10, ARHGAP18, ARHGAP26, ARHGAP31, ARHGAP39, ARHGAP42, ARHGAP8, ARHGEF17, ARHGEF4, ARID1B, ARID4B, ARL4C, ARMC9, ARNT2, ARRB1, ARSJ, ARV1, ASAP1, ASCC3, ASF1A, ASH1L, ASNS, ASPH, ASPM,
ATF4, ATF6B, ATG10, ATG5, ATG7, ATOH8, ATP10A, ATP11A, ATP11C, ATP1B2, ATP2B1, ATP9A, ATRN, ATXN1, ATXN10, ATXN2, AUH, AUTS2, B3GALNT2, B9D1, BABAM2, BANK1, BASP1, BAZ1B, BAZ2B,
BBS9, BBX, BCAR3, BCAS3, BCAT1, BCR, BICD1, BIRC5, BIRC6, BMAL2, BMERB1, BMP6, BMPR1A, BMPR2, BRCA1, BRIP1, BRSK2, BTRC, C16orf89, C1GALT1C1, C1orf21, C1RL, C2orf15, C2orf80, C3,
C5, C5AR1, C6orf120, C9orf153, CA12, CA8, CAB39L, CABIN1, CABLES1, CABP4, CACHD1, CACNA1B, CACNA1D, CACNA2D1, CALB2, CAMK1, CAMK2D, CAMKK1, CARD16, CARS1, CASK, CASP8AP2, CCDC146, CCDC171, CCDC191,
CCDC33, CCDC80, CCDC85C, CCDC88B, CCDC91, CCHCR1, CCNB1, CCND3, CCNY, CCT3, CD109, CD38, CD99L2, CDC42BPA, CDC6, CDC73, CDCA7, CDCA7L, CDCP1, CDH19, CDHR4, CDK14, CDK19, CDK5RAP2, CDK6,
CDKAL1, CDYL, CELSR1, CEMIP2, CENPF, CENPP, CEP112, CEP128, CES4A, CFAP44, CFDP1, CFH, CGAS, CHCHD6, CHD6, CHLSN, CHML, CHN1, CHRNA10, CHST11, CHST12, CHST15, CIMAP1B, CLASP1, CLDN2,
CLEC2D, CLEC7A, CLHC1, CLMP, CLTC, CLVS1, CLYBL, CMIP, CMSS1, CMTM8, CNN1, CNTN1, CNTNAP3, CNTRL, COL12A1, COL18A1, COL27A1, COL4A1, COL4A2, COL5A1, COL7A1, COLGALT1, COPA, COXFA4L3, CPE,
CPLX2, CPPED1, CPT1A, CPVL, CRACD, CREB3L2, CREG2, CRIM1, CRTC1, CRYBG1, CSGALNACT1, CSKMT, CTBP2, CTDSP1, CTIF, CTNNA1, CTNNAL1, CTPS2, CTSS, CUEDC1, CUL3, CWC27, CWF19L2, CX3CL1, CXCL1,
CXXC1, CYB5R5, CYP24A1, CYP27C1, CYP39A1, CYP4V2, CYP7B1, DAPK2, DARS2, DAZAP1, DCAF4, DCBLD2, DCDC2, DCLK2, DDIT4, DDX10, DDX17, DDX39B, DDX3Y, DEGS2, DEK, DENND1A, DENND1B, DENND5B, DEPDC1B,
DEPDC5, DESI2, DGLUCY, DHDDS, DHFR, DHRSX, DHX15, DHX34, DHX9, DIAPH2, DIAPH3, DIO2, DIP2B, DIP2C, DIS3L2, DISP1, DLGAP3, DLGAP5, DNAAF11, DNAAF5, DNAH6, DNAJC5, DNMT1, DOCK1, DOCK10,
DOCK4, DOCK9, DPY19L1, DRC8, DRC9, DSCAML1, DST, DTD1, DTL, DTNBP1, DUSP12, DUSP9, DUT, DYM, DYNC2H1, DZANK1, DZIP3, E2F3, ECHDC2, ECM1, ECPAS, EDIL3, EEF1A2, EEF1E1, EEF2K,
EEFSEC, EFCAB11, EFHC1, EFNB2, EGFR, EGLN1, EGR1, EHBP1, EHMT1, EIF1AY, EIF2B3, EIF4G3, ELOVL5, ELOVL6, EMB, EML4, EML5, EML6, ENAH, ENO1, ENOX2, ENPP1, EPAS1, EPB41L2, EPB41L4B,
EPG5, EPGN, EPHB2, EPRS1, ERC1, EREG, ERGIC1, ERN2, ERP44, ESAM, ETFBKMT, ETFDH, ETV1, EVL, EWSR1, EXOC2, EXOC4, EXOC6B, EXT1, EZR, F2RL1, FAF1, FAM107A, FAM114A1, FAM120A,
FAM133A, FAM171A1, FAM193A, FAM20B, FAM227A, FAM227B, FAM234B, FANCL, FARSB, FASN, FAT4, FAXDC2, FBRSL1, FBXO27, FBXO5, FBXW10B, FBXW4, FCMR, FER, FERMT3, FFAR4, FHAD1, FIGN, FJX1, FKBP5,
FLNB, FMN2, FMNL2, FN3K, FNBP1, FNDC3B, FOXN3, FRAS1, FRG2B, FRMD3, FRMD4A, FRMPD1, FRRS1, FRYL, FSTL4, FTO, FUCA2, FUT8, FZD8, G2E3, GABPB2, GAL3ST1, GALNT10, GALNT15, GALNT18,
GALNT2, GALNT6, GALNT9, GAPVD1, GARIN1A, GARS1, GAS2L3, GATD1, GCLM, GCNT2, GFI1, GHR, GIGYF2, GINM1, GINS2, GK, GK5, GLB1L3, GLCCI1, GLI2, GLI3, GLIS3, GLP2R, GMPS, GNAL,
GNB1, GNB1L, GNB3, GNE, GNG12, GNG4, GOLGA8A, GOLGA8M, GOLM1, GPAT3, GPC6, GPD2, GPHN, GPHRA, GPR107, GPR173, GPR27, GPR39, GRAMD1B, GRB10, GRB14, GRIN2D, GRIP2, GRK3, GRK5,
GSR, GTF2F2, GTF2IRD1, GTF2IRD2B, GTSE1, GULP1, H2BC4, H6PD, HAVCR1, HDAC4, HECW1, HELLS, HFE, HHAT, HIF1A, HIP1, HIRA, HJURP, HLCS, HMGA1, HMMR, HMX3, HNRNPA1, HNRNPA2B1, HNRNPA3,
HNRNPC, HNRNPD, HNRNPDL, HNRNPH3, HNRNPK, HNRNPR, HNRNPU, HOXD10, HOXD11, HPCAL1, HPDL, HPGD, HPRT1, HS3ST1, HS6ST1, HS6ST2, HSP90AB1, HSP90B1, HSPA5, HSPA8, HUNK, HUWE1, HYDIN, IARS1, IARS2,
IBTK, ID4, IDNK, IFT122, IFT74, IFT80, IFT88, IGF2BP1, IGFBP3, IGFBP7, IGSF1, IGSF11, IL11, IL1R2, IL20RB, IL31RA, ILRUN, IMMP2L, INHBB, INMT, INTS4, IPO11, IQCK, IQGAP2, IQSEC1,
IRS1, IRX2, IRX3, ITFG1, ITGA2, ITGB1, ITPR2, ITPR3, JAK1, JAKMIP3, JARID2, JAZF1, JDP2, KANK4, KATNAL2, KAZN, KCNJ5, KCNJ6, KCNMA1, KCNMB1, KCNQ5, KCTD17, KCTD20, KDM5D, KHDC1,
KHDRBS3, KIAA0319, KIAA0408, KIAA0930, KIAA1549L, KIAA1671, KIF11, KIF13A, KIF14, KIF16B, KIF21B, KIF26A, KIF4A, KIFAP3, KIRREL1, KLB, KLF7, KLHL4, KMO, KMT2D, KRT80, KRT81, KRT86, KYNU, LAMA4,
LAMA5, LAMC2, LAMC3, LAMP2, LANCL3, LARGE1, LARP1, LASP1, LDHA, LDLRAD2, LDLRAD3, LENG9, LEPROT, LGALS1, LGALS12, LGR4, LGSN, LHX1, LIAT1, LIMA1, LIMCH1, LIN52, LMBR1L, LMBRD1, LMNB1,
LMX1B, LNP1, LNX1, LOC102724023, LONRF3, LOXL2, LPAR1, LPCAT1, LRBA, LRCH1, LRIG1, LRMDA, LRP5, LRP8, LRRC1, LRRC27, LRRC36, LRRFIP1, LTBP1, LTBP3, LURAP1L, LY6K, LY75-CD302, LYRM4, MAGI3,
MAML3, MAP1B, MAP3K20, MAP3K5, MAP4, MAP7, MAPK1, MAPK12, MAPK3, MAPKAP1, MAPT, MARS1, MATN2, MBOAT1, MCM3, MCM5, MCM6, MCM9, MCTP1, MCTS1, MDN1, MED13L, MED22, MEGF9, MEIOB,
METAP1D, METAP2, MGAT5, MGMT, MICAL3, MICU1, MIPOL1, MLLT11, MLPH, MMAA, MMAB, MMP1, MMP2, MNAT1, MOCOS, MOK, MORC4, MPG, MPRIP, MPST, MPZ, MRM1, MRPS10, MRPS27, MS4A10,
MSANTD3, MSANTD3-TMEFF1, MSH3, MSI2, MSN, MSRA, MSRB3, MTCL1, MTHFD1L, MTMR2, MTOR, MTR, MTUS1, MUC5AC, MUC5B, MYB, MYC, MYCBP2, MYH14, MYO1E, MYO5A, MYOF, MYOZ3, NAGLU, NAMPT,
NASP, NAV1, NAV2, NAV3, NBAS, NBPF19, NCKAP5, NCOA3, NCOR2, NDUFAF2, NEBL, NEIL3, NEK1, NEK10, NEK11, NEK6, NFILZ, NFIX, NGEF, NHS, NIBAN1, NICN1, NID1, NINL, NKD2,
NKX6-2, NLGN4Y, NLN, NLRC3, NLRP8, NME7, NNMT, NOC2L, NOMO1, NOP58, NOS1AP, NPAS2, NPIPB7, NPM1, NQO1, NRF1, NRL, NRP2, NSD2, NSRP1, NSUN3, NT5E, NUAK1, NUCB2, NUCKS1,
NUDT13, NUDT3, NUDT7, NUF2, NUP133, NUP153, NUP210, NUP214, NUP37, NUPR1, NVL, OAS2, ODF2, OLA1, OLFM1, OR7C1, ORC3, OSBPL10, OSBPL5, P2RY6, P3H2, PACS1, PACSIN2, PAFAH1B1, PALD1,
PALM, PANX2, PAPPA, PAQR5, PARD3, PARD3B, PARN, PARVA, PARVB, PAWR, PAX7, PBRM1, PBX1, PBX3, PCDHB16, PCLO, PCMT1, PCNT, PDE10A, PDE1C, PDE3B, PDE4D, PDE5A, PDE7B, PDE9A,
PDGFD, PDGFRL, PDS5A, PDS5B, PDSS2, PEPD, PEX11B, PFKFB3, PFKP, PHF14, PHF19, PHF20, PHGDH, PHKA1, PHKB, PHLDB2, PIF1, PIGB, PIK3IP1, PIR, PITPNC1, PITX2, PKIB, PKIG, PKP4,
PLAU, PLCB1, PLCB4, PLCE1, PLCXD1, PLEKHA5, PLIN5, PLK1, PLOD2, PLPP3, PLPP7, PLS3, PLSCR1, PLXNA2, PM20D1, PMEPA1, POGLUT3, POLA1, POLE2, POLR1D, POPDC3, POTEF, PPARGC1A, PPP1R12B, PPP1R15B,
PPP1R3E, PPP1R9A, PPP2R2C, PPP2R5E, PPP6C, PREX1, PRKAR1B, PRKCA, PRKCE, PRKD1, PRKDC, PRR11, PRRC2B, PRRC2C, PSD3, PSMD1, PSMD14, PTBP1, PTBP3, PTER, PTGES, PTGIS, PTGS1, PTK2, PTPN13,
PTPN22, PTPN3, PTPRA, PTPRG, PTPRJ, PTPRM, PXK, PYGB, PYROXD2, QKI, QSOX1, QTGAL, QTMAN, R3HDM1, R3HDM2, RAB10, RAB27A, RAB31, RAB33B, RAD23B, RAI14, RAP1GAP, RAP1GAP2, RARS2, RASAL2,
RASD1, RASGRP3, RASSF10, RASSF7, RASSF9, RBL1, RBM14-RBM4, RBM19, RBM20, RBMS1, RBMX, REPS1, RFX2, RGPD6, RGS17, RHOT1, RIBC2, RIGI, RNF213, RNF216, RNF39, RNF43, RNGTT, ROBO1, RORA,
RPH3A, RPL22L1, RPS4Y1, RPS6KA5, RPS6KC1, RPTOR, RRBP1, RSAD2, RSPO3, RSRC1, RSU1, RUMY1, S100A4, SACK1A, SAPCD2, SATL1, SBF2, SCAF8, SCAPER, SCD, SCD5, SCFD2, SCG2, SCLT1, SCNN1A,
SCO2, SCRN1, SDCCAG8, SDR39U1, SEC63, SECISBP2, SEL1L3, SEMA3C, SEMA6B, SEPTIN10, SEPTIN6, SEPTIN9, SERAC1, SERBP1, SERPINE1, SFMBT2, SFPQ, SFRP1, SFTPB, SGK3, SGO2, SGSH, SH3BP5, SH3GLB2, SH3KBP1,
SH3PXD2B, SH3TC1, SHANK2, SHB, SHLD1, SHROOM1, SIK3, SIL1, SIPA1L1, SIPA1L2, SIRT5, SKAP2, SLC11A1, SLC12A8, SLC13A5, SLC15A3, SLC16A14, SLC16A2, SLC16A3, SLC16A6, SLC16A9, SLC17A8, SLC19A1, SLC1A4, SLC22A23,
SLC22A3, SLC26A2, SLC27A5, SLC2A13, SLC35F3, SLC38A10, SLC39A11, SLC44A5, SLC6A15, SLC6A6, SLC7A1, SLC7A11, SLC7A5, SLC9D1, SLCO1B3, SLCO2B1, SLCO3A1, SMAD6, SMAD7, SMAP1, SMARCA2, SMARCC1, SMC4, SMOC1, SMYD3,
SNAI2, SNCG, SND1, SNX14, SNX24, SNX29, SNX6, SNX9, SOX21, SPA17, SPAG9, SPATA32, SPECC1L, SPIDR, SPIRE1, SPNS1, SPX, SREBF1, SRGN, SRPK1, SRRD, SRSF1, SSBP2, SSBP3, ST3GAL1,
ST3GAL5, ST6GAL2, ST8SIA4, STC2, STIMATE-MUSTN1, STK24, STK32B, STK39, STRBP, STRIT1, STS, STX18, STX1B, STX8, STXBP4, SUCLG2, SULT1A2, SULT1B1, SULT1C4, SUN2, SUPT3H, SUSD5, SYNCRIP, SYNE1, SYNE2,
SYNPO2L, SYT6, SYTL3, TAF15, TAF2, TAFA5, TANC2, TANGO6, TANK, TAOK3, TAPBP, TARS1, TBC1D1, TBC1D16, TBC1D22A, TBC1D30, TBC1D5, TBC1D8, TBCK, TBL1X, TCEANC2, TCERG1, TCF12, TCF19, TCF20,
TCF7L2, TCHH, TCTN1, TDO2, TDRD1, TEAD1, TENM3, TEX22, TFCP2L1, TGFB1, TGFB2, THBD, THEM4, THOC2, TIAM1, TIMP2, TINAG, TINAGL1, TLE1, TLK1, TLN2, TLR6, TMC5, TMCO4, TMED7-TICAM2,
TMEM131, TMEM135, TMEM150C, TMEM178B, TMEM216, TMEM236, TMEM239, TMEM245, TMEM268, TMEM45A, TMEM45B, TMPRSS4, TMTC2, TNFRSF9, TNNC1, TNS3, TNS4, TOP2A, TOX2, TPBG, TPD52, TPH1, TPK1, TPSG1, TPX2,
TRA2B, TRAF1, TRAPPC9, TRERF1, TRIB3, TRIM14, TRIM16, TRIM2, TRIM44, TRIM59, TRIM61, TRIM67, TRIO, TRIOBP, TRNP1, TRPA1, TRPM1, TRPM4, TSC22D3, TSEN15, TSPAN14, TSPAN9, TTC22, TTC3, TUBA1C,
TUBB, TUG1, TULP4, TUSC3, TVP23C-CDRT4, TWIST1, TXNRD1, TYW1, TYW1B, UBAP1L, UBASH3B, UBE2E2, UBE4B, UBQLN1, UBR3, UCK2, UGDH, UGGT2, UGT1A1, UGT1A10, UGT1A6, UGT1A9, UGT8, UHRF1, UMAD1,
UNC5C, UNC5D, UNG, UPK1B, UPK3BL2, UPP1, URB1, USP25, USP34, USP40, USP49, UTRN, UVRAG, UXS1, VAV2, VCL, VEGFA, VENTX, VIM, VKORC1L1, VMP1, VPS11, VPS13B, VPS41, VRK1,
VTA1, VTI1A, VWA8, WARS1, WDFY2, WDR7, WDR70, WDR76, WNK1, WRN, WWC1, WWC3, WWTR1, XBP1, XIAP, XPOT, XPR1, XRCC4, XRCC5, XRCC6, XXYLT1, YARS1, YWHAE, ZBTB2, ZBTB7C,
ZDHHC14, ZDHHC2, ZDHHC23, ZEB1, ZFAND3, ZFP36L1, ZFPM2, ZFY, ZMIZ1, ZNF117, ZNF141, ZNF165, ZNF304, ZNF320, ZNF367, ZNF407, ZNF429, ZNF43, ZNF438, ZNF44, ZNF442, ZNF469, ZNF543, ZNF548, ZNF568,
ZNF605, ZNF609, ZNF611, ZNF618, ZNF682, ZNF704, ZNF722, ZNF761, ZNF790, ZNF827, ZNF829, ZNF835, ZNF843, ZNF850, ZNF91, ZNRF3, ZRANB3, ZSWIM6

Set: GSE119978,GSE180930 6 V 8 CISPLATIN HUMAN
Study: GSE119978, GSE180930
